Gene set: Ribo-Seq Mettl5 Ko Mecs GSE144313 1
Species: Mus musculus
Database: Enrichr library RNAseq Automatic GEO Signatures Mouse
Study: GSE144313
Set type: genes differentially expressed between conditions of a GEO RNA-seq study

Up-regulated or higher (250):
Abcb1b, Abhd2, Actg1, Actn1, Adgrl2, Ahnak, Ajuba, Amd1, Amotl1, Amotl2, Anxa1, Anxa2, Anxa3, App, Arap2, Arhgap21, Arhgap29, Arhgap35, Arhgef17, Arid2, Arl4c, Arpc5, Atxn7l3b, Axl, Basp1,
Bcam, Bmp1, Cachd1, Cadm1, Cald1, Capn2, Cav1, Ccn1, Ccn2, Cd109, Cd24a, Cdcp1, Cdon, Cgn, Cgnl1, Chst15, Cited2, Clcn5, Cldn6, Clip1, Clu, Cnn2, Col11a1, Col1a1, Col5a1,
Colec12, Cpe, Creb3, Csrp1, Ctnnd1, Cxadr, Daam1, Dbn1, Dcbld2, Ddr1, Dgcr8, Dsc2, Dsp, Dst, Dstn, Efnb2, Egfr, Eif4g3, Endod1, Erbb3, Etl4, Ext1, F2r, F3, Fat1,
Fgfr2, Flna, Flnb, Flnc, Flrt3, Flt1, Fmnl2, Fndc3b, Fosl2, Fras1, Fstl1, Fzd2, Gbp2, Gbp2b, Gcnt1, Gli3, Gm14412, Gm28439, Gm42927, Gpc4, Greb1l, Has2, Hdx, Hip1, Hs6st1,
Hspg2, Igf1r, Igf2, Ilk, Iqgap1, Irs1, Irs2, Itga5, Itgb1, Itpkb, Kctd10, Kif1a, Kif5c, Kirrel1, Klf6, Klf7, Klhl9, Kmt2a, Krt18, Krt8, Lama5, Lamc2, Lefty1, Lgals1, Loxl2,
Lpp, Lrif1, Lrp2, Lrpap1, Ltbp1, Man1a2, Map1b, Map4k5, Marcksl1, Mcc, Med14, Mme, Mmp14, Msn, mt-Cytb, mt-Nd1, mt-Nd2, Myadm, Myl12a, Nes, Nnat, Notch2, Notch3, Nox4, Nrep,
Nrip1, Nrk, Patj, Pcdh18, Pcdh7, Pdgfb, Pdlim7, Peg10, Peg3, Perp, Pgrmc1, Phldb2, Plk2, Pls3, Plxdc2, Plxnb1, Ppl, Ppp1r10, Pkd2, Prom1, Prrg4, Prss23, Prtg, Ptk7, Ptpn14,
Ptprf, Pxdn, Rbms1, Rcn2, Rdh10, Reep3, Reep5, Rhob, Rnd3, Rnf128, Rnf169, Rps6ka3, Rtn3, Samd4, Scd2, Sema6a, Serinc5, Serpinh1, Setbp1, Setd7, Sfmbt2, Sfn, Sh3pxd2a, Slc16a3, Slc2a1,
Slc38a1, Slc38a2, Slc39a1, Sox11, Sparc, Sptan1, Ssbp3, Stmn4, Sulf1, Syne2, Tagln, Tapbp, Tasor2, Tcaf1, Tceal8, Tead1, Tenm3, Tenm4, Tes, Tfrc, Thbs1, Timp3, Tln1, Tmem127, Tmem72,
Tmsb4x, Tpm1, Tpm2, Tpm4, Trio, Tspan2, Tspan6, Ttn, Tuba1a, Tubb6, Unc5b, Utp14b, Utrn, Vcan, Vcl, Vwa5a, Wdr1, Wls, Wnt4, Zeb2, Zfhx3, Zfp407, Zfp608, Zfp644, Zwint

Down-regulated or lower (250):
Tex14, Dll1, H2aj, Eef2, Smarca5, Rpl3-ps1, Paip2b, Lamtor2, Hint1, Csnk1a1, Vdac1, Rfc1, Cobl, Rps23, Tmem209, Fbxl3, Nup188, Nup133, Gars1, Ypel2, Rps27a, Txnip, Fn3krp, H3c3, Hibadh,
Gemin5, Usp11, Ywhae, H2bc8, Pald1, Slc3a2, Pou5f1, H3c2, Rab3il1, Rack1, Suz12, Cct7, Rpl19-ps11, Psmd3, Xlr3b, Kpnb1, Ifi30, H1f2, Gm8797, Pes1, Slc25a36, Gprasp2, Slc25a39, Gm4332, Ddit3,
Kdm7a, Elmod2, Caprin2, Nfu1, Rpl15, Uhrf1, Copg2, Asns, Mettl5, Tmem39a, Hook1, Morc1, Ncapd2, Triml1, Lsm12, H4c12, Gnpda1, Cdk5rap3, Rps18, Setd6, Dclk2, Psat1, Ash2l, Dnmt3l, Ldhb,
Ybx3, Cdyl2, Trap1a, Rad50, Rpl36, Trim37, Sp1, Mtmr3, Rpl8, Fxr2, Rpl28-ps1, Abcg1, Socs3, Pipox, Dppa5a, Tob1, Xlr3a, Rmnd5a, Rps23-ps1, Slc29a1, Tcea3, Rps27a-ps3, Tnpo3, Lrrc31, Eef1a1,
Syce2, Slc25a13, Iars1, Gm6136, Sars1, Rpl18a, Fth1, Gm14681, Csnk2a1, Acsl1, Pold2, Pip4p1, Cct4, Gfpt2, Tent4b, Aldh6a1, Mdm4, Rpl22l1, Sod1, Dhx40, C2cd5, Impdh2, Rpl28, Cep131, Mybl2,
Rplp1, H2bc3, Gcdh, Smc1b, Serbp1, H2bc12, Nars1, Aktip, Rpl6, Ubald2, Rab1a, Eif4ebp1, Rpl23, Gm20430, Top2a, Prpsap2, Tm7sf3, Rpl4, Spg11, Nampt, H3c7, Abcc4, Eif1, Chchd10, Esrrb,
H4c4, Gm9794, Pycr1, H2ac15, Ubb, Bag4, Tle5, Piwil2, Parvb, Prdm5, Rps3, Cubn, Gm10275, Rps15, Erdr1x, Rpa1, H4c9, Map7d2, Npm1, Parp1, Rpl23a, Rpl21, Noazfp, Rps6, Prmt7,
Rpl32, Snrnp27, Rad54b, Rps14, Meioc, Cnot8, H2ac4, Gm15500, Mkrn1, Scpep1, Tnfrsf1b, Msh6, Usp28, Palm3, Cfdp1, Phc1, Smc3, Clgn, Rpl38, HIST1H2AP, Nipsnap1, H2bc7, Rpl26, Psmb6, Mcm2,
Fnip1, Hook2, Rps2, Rpsa, Fxr1, Cct5, Septin1, Rps7-ps3, GM11518, Rpl13a, Ddx19b, Gm13237, Crebrf, H4c17, Aars1, Mybbp1a, Rpl13, Inpp5d, Ftl1, Dennd4a, Cdt1, Rpl19, Rnf181, Pecam1, H3c11,
Etnk1, Atp2a3, Eftud2, Esco2, Sfr1, Rpl3, Ppia, H3c6, Fancd2, Lrrc34, Niban1, H4c18, Bms1, Kars1, Mthfd2, Gtpbp4, Utp6, Zfp652, Hsf2bp, Dkc1, Ezh1, Hsp90aa1, Triml2, Mipol1, H2ac8
